Phenylephrine (hydrochloride)_SW1417
Homo sapiens, Harmonizome dataset Tahoe Therapeutics Tahoe 100M Perturbation Atlas

Phenylephrine (hydrochloride) perturbation in SW1417 cell line (Tahoe Therapeutics)

Set type: drug perturbation
Association: gene-drug perturbation associations by differential expression of gene following drug perturbation
Measurement: gene expression by RNA-seq

Increased expression (100):
- EPS8 (EGFR pathway substrate 8, signaling adaptor)
- PPP1R15A (protein phosphatase 1 regulatory subunit 15A)
- CTNNB1 (catenin beta 1)
- HSP90AB1 (heat shock protein 90 alpha family class B member 1)
- NPM1 (nucleophosmin 1)
- ARHGEF12 (Rho guanine nucleotide exchange factor 12)
- VMP1 (vacuole membrane protein 1)
- CALM2 (calmodulin 2)
- GOLGA4 (golgin A4)
- MKLN1 (muskelin 1)
- FXR1 (FMR1 autosomal homolog 1)
- KMT2E (lysine methyltransferase 2E (inactive))
- SET (SET nuclear proto-oncogene)
- CCNL1 (cyclin L1)
- DNAJC5 (DnaJ heat shock protein family (Hsp40) member C5)
- ELF3 (E74 like ETS transcription factor 3)
- JMJD1C (jumonji domain containing 1C)
- MATR3 (matrin 3)
- RBM39 (RNA binding motif protein 39)
- TXNRD1 (thioredoxin reductase 1)
- NAMPT (nicotinamide phosphoribosyltransferase)
- DPM1 (dolichyl-phosphate mannosyltransferase subunit 1, catalytic)
- TPM3 (tropomyosin 3)
- HNRNPU (heterogeneous nuclear ribonucleoprotein U)
- CANX (calnexin)
- NCKAP1 (NCK associated protein 1)
- HNRNPDL (heterogeneous nuclear ribonucleoprotein D like)
- ZFC3H1 (zinc finger C3H1-type containing)
- SMNDC1 (survival motor neuron domain containing 1)
- NAP1L4 (nucleosome assembly protein 1 like 4)
- AHNAK (AHNAK nucleoprotein)
- DDX3X (DEAD-box helicase 3 X-linked)
- HNRNPH1 (heterogeneous nuclear ribonucleoprotein H1)
- SLC3A2 (solute carrier family 3 member 2)
- TOP2B (DNA topoisomerase II beta)
- CRY1 (cryptochrome circadian regulator 1)
- HSP90AA1 (heat shock protein 90 alpha family class A member 1)
- WAC (WW domain containing adaptor with coiled-coil)
- HNRNPA2B1 (heterogeneous nuclear ribonucleoprotein A2/B1)
- RRAS2 (RAS related 2)
- ZNF654 (zinc finger protein 654)
- GOLT1B (golgi transport 1B)
- CCND1 (cyclin D1)
- DSPP (dentin sialophosphoprotein)
- RSL1D1 (ribosomal L1 domain containing 1)
- HSPA8 (heat shock protein family A (Hsp70) member 8)
- HNRNPK (heterogeneous nuclear ribonucleoprotein K)
- SQSTM1 (sequestosome 1)
- HMGB2 (high mobility group box 2)
- RPL4 (ribosomal protein L4)
- TES (testin LIM domain protein)
- HSPA5 (heat shock protein family A (Hsp70) member 5)
- NCOA3 (nuclear receptor coactivator 3)
- STT3B (STT3 oligosaccharyltransferase complex catalytic subunit B)
- SUCO (SUN domain containing ossification factor)
- SF3B1 (splicing factor 3b subunit 1)
- MARCHF7 (membrane associated ring-CH-type finger 7)
- KIF5B (kinesin family member 5B)
- RBM27 (RNA binding motif protein 27)
- EIF4A2 (eukaryotic translation initiation factor 4A2)
- EPCAM (epithelial cell adhesion molecule)
- PERP (p53 apoptosis effector related to PMP22)
- ABTB2 (ankyrin repeat and BTB domain containing 2)
- VAPA (VAMP associated protein A)
- NEK7 (NIMA related kinase 7)
- COPB1 (coat protein complex I subunit beta 1)
- TRA2A (transformer 2 alpha homolog)
- HNRNPA1 (heterogeneous nuclear ribonucleoprotein A1)
- SPAG9 (sperm associated antigen 9)
- FMR1 (fragile X messenger ribonucleoprotein 1)
- ACBD3 (acyl-CoA binding domain containing 3)
- B2M (beta-2-microglobulin)
- PLEKHF2 (pleckstrin homology and FYVE domain containing 2)
- MAP1LC3B (microtubule associated protein 1 light chain 3 beta)
- DSCAM (DS cell adhesion molecule)
- MKRN1 (makorin ring finger protein 1)
- RTN4 (reticulon 4)
- U2SURP (U2 snRNP associated SURP domain containing)
- APLP2 (amyloid beta precursor like protein 2)
- USP9X (ubiquitin specific peptidase 9 X-linked)
- ACTN4 (actinin alpha 4)
- RAPGEF2 (Rap guanine nucleotide exchange factor 2)
- KPNA1 (karyopherin subunit alpha 1)
- ARL8B (ARF like GTPase 8B)
- ANP32A (acidic nuclear phosphoprotein 32 family member A)
- TM9SF3 (transmembrane 9 superfamily member 3)
- ACSL3 (acyl-CoA synthetase long chain family member 3)
- RNF114 (ring finger protein 114)
- PALS2 (protein associated with LIN7 2, MAGUK p55 family member)
- MPZL3 (myelin protein zero like 3)
- ANLN (anillin, actin binding protein)
- ARHGAP5 (Rho GTPase activating protein 5)
- PPFIBP1 (PPFIB scaffold protein 1)
- FGD4 (FYVE, RhoGEF and PH domain containing 4)
- H3-3B (H3.3 histone B)
- XPO1 (exportin 1)
- PNPLA8 (patatin like domain 8, phospholipase A2)
- PAPOLA (poly(A) polymerase alpha)
- UGCG (UDP-glucose ceramide glucosyltransferase)
- DIDO1 (death inducer-obliterator 1)

Decreased expression (100):
- FTL (ferritin light chain)
- TMSB10 (thymosin beta 10)
- GAPDH (glyceraldehyde-3-phosphate dehydrogenase)
- SDK1 (sidekick cell adhesion molecule 1)
- MAML2 (mastermind like transcriptional coactivator 2)
- IMMP2L (inner mitochondrial membrane peptidase subunit 2)
- PTMA (prothymosin alpha)
- EHBP1 (EH domain binding protein 1)
- ZBTB20 (zinc finger and BTB domain containing 20)
- MACC1 (MET transcriptional regulator MACC1)
- RPLP1 (ribosomal protein lateral stalk subunit P1)
- BCL2L1 (BCL2 like 1)
- EGR1 (early growth response 1)
- AGAP1 (ArfGAP with GTPase domain, ankyrin repeat and PH domain 1)
- ETV6 (ETS variant transcription factor 6)
- RPS6 (ribosomal protein S6)
- MSI2 (musashi RNA binding protein 2)
- ZNRF3 (zinc and ring finger 3)
- SLC2A1 (solute carrier family 2 member 1)
- EXOC4 (exocyst complex component 4)
- GPRC5A (G protein-coupled receptor class C group 5 member A)
- RPL28 (ribosomal protein L28)
- CADPS (calcium dependent secretion activator)
- ZMYND8 (zinc finger MYND-type containing 8)
- CEMIP (cell migration inducing hyaluronidase 1)
- FTH1 (ferritin heavy chain 1)
- PTPRK (protein tyrosine phosphatase receptor type K)
- RPLP2 (ribosomal protein lateral stalk subunit P2)
- MGAT5 (alpha-1,6-mannosylglycoprotein 6-beta-N-acetylglucosaminyltransferase)
- TMEM123 (transmembrane protein 123)
- NDRG1 (N-myc downstream regulated 1)
- NCEH1 (neutral cholesterol ester hydrolase 1)
- RAD51B (RAD51 paralog B)
- LOC112694756 (uncharaterized LOC112694756)
- SLC12A2 (solute carrier family 12 member 2)
- RPL35A (ribosomal protein L35a)
- RNF213 (ring finger protein 213)
- PKP4 (plakophilin 4)
- IFITM1 (interferon induced transmembrane protein 1)
- PTBP3 (polypyrimidine tract binding protein 3)
- TBC1D5 (TBC1 domain family member 5)
- PATJ (PATJ crumbs cell polarity complex component)
- NFAT5 (nuclear factor of activated T cells 5)
- MYH14 (myosin heavy chain 14)
- SVIL (supervillin)
- PMEPA1 (prostate transmembrane protein, androgen induced 1)
- LOC102724023 (glutamine amidotransferase class 1 domain containing 3B)
- PPDPF (pancreatic progenitor cell differentiation and proliferation factor)
- STAT1 (signal transducer and activator of transcription 1)
- RPL23 (ribosomal protein L23)
- CUX1 (cut like homeobox 1)
- SMURF2 (SMAD specific E3 ubiquitin protein ligase 2)
- RPS21 (ribosomal protein S21)
- PRELID2 (PRELI domain containing 2)
- DLG1 (discs large MAGUK scaffold protein 1)
- ZNFX1 (zinc finger NFX1-type containing 1)
- ASAP1 (ArfGAP with SH3 domain, ankyrin repeat and PH domain 1)
- EPB41L1 (erythrocyte membrane protein band 4.1 like 1)
- TRIO (trio Rho guanine nucleotide exchange factor)
- PARD3B (par-3 family cell polarity regulator beta)
- RPS19 (ribosomal protein S19)
- SNTB1 (syntrophin beta 1)
- PCLO (piccolo presynaptic cytomatrix protein)
- NRP1 (neuropilin 1)
- KRT18 (keratin 18)
- WWOX (WW domain containing oxidoreductase)
- NSMCE2 (NSE2 SUMO ligase component of SMC5/6 complex)
- HELZ2 (helicase with zinc finger 2)
- PTPRN2 (protein tyrosine phosphatase receptor type N2)
- RPS24 (ribosomal protein S24)
- RPL37A (ribosomal protein L37a)
- NAV2 (neuron navigator 2)
- FRMD5 (FERM domain containing 5)
- TGFA (transforming growth factor alpha)
- NKD1 (NKD inhibitor of Wnt signaling pathway 1)
- GNAS (GNAS complex locus)
- HLA-A (major histocompatibility complex, class I, A)
- NHSL1 (NHS like 1)
- FAT1 (FAT atypical cadherin 1)
- MED13L (mediator complex subunit 13L)
- HMGA1 (high mobility group AT-hook 1)
- RPL35 (ribosomal protein L35)
- PARP14 (poly(ADP-ribose) polymerase family member 14)
- EIF2AK2 (eukaryotic translation initiation factor 2 alpha kinase 2)
- RACK1 (receptor for activated C kinase 1)
- CTDSPL (CTD small phosphatase like)
- JUP (junction plakoglobin)
- VCL (vinculin)
- GMDS (GDP-mannose 4,6-dehydratase)
- SYNE2 (spectrin repeat containing nuclear envelope protein 2)
- MYO1E (myosin IE)
- EEF2 (eukaryotic translation elongation factor 2)
- RPS11 (ribosomal protein S11)
- RPL12 (ribosomal protein L12)
- SIPA1L3 (signal induced proliferation associated 1 like 3)
- CDC42BPA (CDC42 binding protein kinase alpha)
- RPL31 (ribosomal protein L31)
- CTNNA2 (catenin alpha 2)
- PLSCR1 (phospholipid scramblase 1)
- IFI27 (interferon alpha inducible protein 27)
